Organism: Homo sapiens
Source: Enrichr library LINCS L1000 Chem Pert
Set type: genes differentially expressed after treatment with a drug or compound
Resource: https://clue.io/

Up-regulated or higher (28):
- RAC2 (Rac family small GTPase 2)
- CRB1 (crumbs cell polarity complex component 1)
- BLNK (B cell linker)
- H3C8 (H3 clustered histone 8)
- CACNB1 (calcium voltage-gated channel auxiliary subunit beta 1)
- ABI2 (abl interactor 2)
- ZNF132 (zinc finger protein 132)
- GATA3 (GATA binding protein 3)
- HK1 (hexokinase 1)
- ALDH3B1 (aldehyde dehydrogenase 3 family member B1)
- TRIM13 (tripartite motif containing 13)
- CLEC7A (C-type lectin domain containing 7A)
- MYO1F (myosin IF)
- ECD (ecdysoneless cell cycle regulator)
- CASKIN2 (CASK interacting protein 2)
- SORBS3 (sorbin and SH3 domain containing 3)
- BLOC1S1 (biogenesis of lysosomal organelles complex 1 subunit 1)
- CDKN2D (cyclin dependent kinase inhibitor 2D)
- PROS1 (protein S)
- IQGAP1 (IQ motif containing GTPase activating protein 1)
- DDX3X (DEAD-box helicase 3 X-linked)
- ARHGEF16 (Rho guanine nucleotide exchange factor 16)
- PKLR (pyruvate kinase L/R)
- ZNF451 (zinc finger protein 451)
- CDH4 (cadherin 4)
- HESX1 (HESX homeobox 1)
- HADHB (hydroxyacyl-CoA dehydrogenase trifunctional multienzyme complex subunit beta)
- ERG28 (ergosterol biosynthesis 28 homolog)

Down-regulated or lower (5):
- BAZ2A (bromodomain adjacent to zinc finger domain 2A)
- HMOX1 (heme oxygenase 1)
- KLHL27 (kelch like family member 27)
- MTCL1 (microtubule crosslinking factor 1)
- NRG1 (neuregulin 1)

Gene set: CPC014 MCF7 6H-gr-105-10.0
